CHRM1
Homo sapiens, Enrichr library LINCS L1000 CRISPR KO Consensus Sigs

Set type: genes differentially expressed after knockdown, knockout, mutation or overexpression of the named gene
Resource: https://maayanlab.cloud/sigcom-lincs/#/Download

Up-regulated or higher (248):
A2M ACTG2 ADAM28 ADAM9 ADAMTS1 ADAMTS5 ADCY1 ADH1B ADO AHR AKAP12 AKR1C1 AKR1C2 AKR1C3 AKR7A3 ALB ALDH1A3 AMIGO2 ANXA4 ANXA5 AP1S1 APOD ARG2 ARHGAP29 ARL6IP5
ARMCX1 ASPN ASRGL1 ATP5F1C ATXN1 BAD BAG2 BEX4 BICC1 BMPR1A BPIFA1 C1QTNF3 C3 C4BPA CALHM2 CAVIN3 CBX6 CCND1 CCR2 CD302 CDC20 CDCA4 CDKN1C CES1 CFH
CFI CGRRF1 CHRDL1 CILP CLEC2B CLEC3B COL15A1 COL4A5 COL4A6 COLEC12 CP CPE CPVL CRIP2 CTSK CX3CR1 CXCL12 DCN DCTN3 DEFB1 DPYD DPYSL3 DSE ECM2 EEF1A2
EFHD1 EGR2 EIF5A ELK3 ENPP1 ENPP2 ETFB EVI2A FAM3C FAP FASN FBLN1 FCGR2C FEZ1 FGL2 FIS1 FN1 FUCA1 GAS1 GLT8D2 GNA11 GNAS GPR183 GPX3 GSDME
GSN GSTM3 GTPBP8 GUCY1A1 GULP1 HDAC9 HNMT HOXA5 HOXB2 IDH2 IGF1 IL10RA IL13RA2 IPO13 IRF8 ITM2A KCNS3 KCTD12 KRT18 KRT19 KYNU LDOC1 LGALS1 LIMCH1 LPAR1
LPXN LTBP3 LUM LY6E LY86 MAN1C1 MDFIC METRN MFAP4 MFAP5 MGP MMP7 MN1 MOXD1 MRPL12 MS4A4A MS4A6A MSMB MYH10 MYH11 MYOC NACC2 NCAM1 NDN NFKBIE
NID1 NID2 NPY1R NRP1 NUP85 NXN OGN OSR2 PBX3 PCLAF PDGFRL PDLIM3 PDP1 PEG3 PFN2 PHACTR2 PHLDA2 PHTF2 PLAAT3 PLAAT4 PLAT PLEKHO1 PLN PLOD2 PMP22
PNMA8A POSTN PPP1R1A PRKAR2B PRKCB PRNP PROM1 PRRG1 PTGER3 PTGIS PTN PTPRD RAB20 RAB40B RAMP1 RARRES1 RCAN2 RECK RGS10 RGS5 RNASE1 RNASE6 RNH1 RPS4Y1 RPS6KA5
RTN2 SAMHD1 SCPEP1 SDC2 SEMA3C SEMA4C SERPINA3 SERPINA5 SERPINF1 SFRP1 SFRP4 SGCE SH2B3 SH3GLB2 SH3TC1 SLIT2 SMARCD3 SMYD3 SNX10 SPARC SPOCK1 SPON1 SPON2 SRPX SSBP2
SSPN ST6GAL1 STARD13 STAT3 STEAP1 TF TGM2 THBS1 THBS2 TMEM165 TMEM47 TNS1 TSPYL5 TXNDC9 UCHL1 VCAN VTCN1 VWA1 WWTR1 XPO7 ZCCHC24 ZEB1 ZFPM2

Down-regulated or lower (248):
PRG2, CXCL1, CEACAM1, FABP5, DSC3, NELL2, ROBO1, CA12, POU2AF1, CSRP2, ATP1B3, RHOB, KRT13, SLC27A2, PDZD8, GPM6B, BDNF, EZR, KCNK12, SYBU, DLX2, TSPAN3, P3H2, CEMIP, MARCKS,
NAV2, HSPA5, SLC2A3, POF1B, DEFA4, FOXG1, RBM34, PTX3, NCOA6, SERPINB1, ITPRID2, FGFBP1, BTG1, KRT15, KRT6A, AQP9, FLG, EIF2AK1, PCSK1, IL36G, LGR5, LYPD3, CRISP3, CYP4F3, CEACAM5,
FABP1, LGALS4, CSF2RB, SPINK5, ITGA6, DSC1, HSP90AA1, NTRK2, ABLIM1, VPREB1, GALNT1, JUP, CPA3, STK32B, SLC16A1, RASIP1, TFF3, BCL11B, CST1, FCN1, SPRR1A, KRT5, JUNB, LAMP3, SLC6A14,
PRTN3, VSNL1, CSTA, ATF3, EPHA2, KDM5A, JUND, CRCT1, CXADR, CHAC1, HSD11B2, SCGB1D2, CXCL8, EFNB2, BCL2A1, PI3, GAD1, LEF1, SLC1A1, SPRR3, PRSS21, CD19, SLPI, SERPINB3, ID3,
LY6D, PKP1, ARPP21, PTCH1, PPBP, CES2, GATAD2A, KRT20, F3, PLCB3, MSX1, CTNNA2, LYST, SCEL, DSG1, SWAP70, PIP5K1B, CASP7, S100A12, KRT14, ZNF165, CD79A, EDNRB, KRT16, HMGCS1,
IL1R2, NOX1, CLC, SPINT2, CDH2, RGS13, TGM1, MAGEA11, CCN1, DSP, MS4A3, SERPINB5, CDH17, KLF6, STAP1, MBOAT2, PTPRZ1, CNR1, SLC3A2, MMP9, BANK1, SPRR1B, SLC7A1, CHI3L1, KRT1,
LGALSL, S100A9, RELB, TRIM29, BTN3A3, HSPA2, CST7, MAP4K4, HMGCS2, FOXE1, TCN1, TCF7, CEACAM8, TCL1A, TP63, RASGRP1, TYRP1, IVL, BMP2, SLC7A11, WDR7, HSPB1, MKNK2, MGAM, ARG1,
S100A8, SLC18A2, PDLIM1, PAN2, SERPINB4, ZFP36L1, KLF2, TPP1, SLC47A1, KLK8, SERPINB2, MAP7, GAP43, RHCG, ATP2A3, HEPH, ALDH5A1, CALB1, RALBP1, LCK, PGAP2, MMP12, XK, CEACAM6, S100P,
DSG3, KRT6B, SCGB2A2, SLC39A8, SPRR2B, SRD5A1, SH3YL1, LRP4, PAX5, CLCA2, PERP, TARBP1, POU4F1, KLK11, EREG, KLF5, IL1RN, NDRG1, SPRY2, SCD, SPINK4, ANXA3, AQP3, NEBL, IRS2,
NFATC3, SFN, ADD3, SRSF5, FERMT1, KRT17, CXCL14, CHIC2, AUTS2, PGGHG, CHD7, LASP1, CALML3, TARP, KLF7, FBXO11, NSG1, TCHH, S100A7, ZNF750, APOBEC3A, KLK10, CWH43
